S0-EE-Y6LH_1uM
Homo sapiens, Harmonizome dataset NIBR DRUG-seq U2OS MoA Box Gene Expression Profiles

Dose=1uM, PF 6767832, M1 postive allosteric modulator targeting CHRM1 (Novartis, 118663155)

Link: https://pubchem.ncbi.nlm.nih.gov/compound/118663155
Set type: drug perturbation
Association: gene-drug perturbation associations by differential expression of gene following drug perturbation
Measurement: gene expression by RNA-seq

Increased expression (3):
COX6B1 MDK TMEM258

Decreased expression (3):
- MIEF2 (mitochondrial elongation factor 2)
- SOWAHC (sosondowah ankyrin repeat domain family member C)
- AZIN2 (antizyme inhibitor 2)
